Set: CRCGN016_MCF10A.WT.HP_24H:B15
Species: Homo sapiens
Database: Harmonizome dataset Carcinogenome Chemical Perturbation Carcinogenicity Signatures
Description: TCDD-dioxin 0.01 um perturbation at 24 h in MCF10A.WT.HP (Carcinogenome)
Set type: small molecule perturbation
Association: gene-small molecule perturbation associations by differential expression of gene following small molecule perturbation
Measurement: gene expression by L1000 assay

Increased expression (21):
- CASP2 (caspase 2)
- HBA1 (hemoglobin subunit alpha 1)
- ABHD6 (abhydrolase domain containing 6, acylglycerol lipase)
- PRKCH (protein kinase C eta)
- SMIM40 (small integral membrane protein 40)
- MDM4 (MDM4 regulator of p53)
- SSBP2 (single stranded DNA binding protein 2)
- TIPARP (TCDD inducible poly(ADP-ribose) polymerase)
- AGL (amylo-alpha-1,6-glucosidase and 4-alpha-glucanotransferase)
- CDC25B (cell division cycle 25B)
- THRAP3 (thyroid hormone receptor associated protein 3)
- MTA2 (metastasis associated 1 family member 2)
- WFS1 (wolframin ER transmembrane glycoprotein)
- DKK2 (dickkopf Wnt signaling pathway inhibitor 2)
- NDN (necdin, MAGE family member)
- HNRNPH1 (heterogeneous nuclear ribonucleoprotein H1)
- PPWD1 (peptidylprolyl isomerase domain and WD repeat containing 1)
- UBA6 (ubiquitin like modifier activating enzyme 6)
- BCL9 (BCL9 transcription coactivator)
- KDM5D (lysine demethylase 5D)
- CTBP1 (C-terminal binding protein 1)

Decreased expression (17):
RGS2, RPA3, PSMB8, PCNA, KRT14, BASP1, CDKN2A, HSPA8, CHMP4B, DUSP14, CNDP2, COG7, UBE3C, KDM3A, LOC124905557, ZRSR2, DIXDC1
